Organism: Homo sapiens
Source: Enrichr library HDSigDB Human 2021
Set type: gene signatures collected for Huntington's disease research
Resource: https://www.hdinhd.org/

Genes (49):
- ADAM23 (ADAM metallopeptidase domain 23)
- ADCY8 (adenylate cyclase 8)
- ADGRG2 (adhesion G protein-coupled receptor G2)
- AEBP1 (AE binding protein 1)
- ALDH3A1 (aldehyde dehydrogenase 3 family member A1)
- ARG1 (arginase 1)
- BCL3 (BCL3 transcription coactivator)
- CD209 (CD209 molecule)
- CD83 (CD83 molecule)
- CMPK2 (cytidine/uridine monophosphate kinase 2)
- ELF3 (E74 like ETS transcription factor 3)
- ELMO1 (engulfment and cell motility 1)
- ENTPD2 (ectonucleoside triphosphate diphosphohydrolase 2)
- FAM180A (family with sequence similarity 180 member A)
- FETUB (fetuin B)
- FGF5 (fibroblast growth factor 5)
- GLDC (glycine decarboxylase)
- GPM6A (glycoprotein M6A)
- GPX7 (glutathione peroxidase 7)
- HOOK1 (hook microtubule tethering protein 1)
- IGF1 (insulin like growth factor 1)
- INA (internexin neuronal intermediate filament protein alpha)
- IRGM (immunity related GTPase M)
- LACTB2 (lactamase beta 2)
- LY6E (lymphocyte antigen 6 family member E)
- MGAT3 (beta-1,4-mannosyl-glycoprotein 4-beta-N-acetylglucosaminyltransferase)
- MNDA (myeloid cell nuclear differentiation antigen)
- MSLN (mesothelin)
- NETO2 (neuropilin and tolloid like 2)
- OAS1 (2'-5'-oligoadenylate synthetase 1)
- PAH (phenylalanine hydroxylase)
- PRR16 (proline rich 16)
- PYHIN1 (pyrin and HIN domain family member 1)
- REC114 (REC114 meiotic recombination protein)
- RGS2 (regulator of G protein signaling 2)
- RNF130 (ring finger protein 130)
- S100A16 (S100 calcium binding protein A16)
- SERPINB8 (serpin family B member 8)
- SH3KBP1 (SH3 domain containing kinase binding protein 1)
- SH3TC1 (SH3 domain and tetratricopeptide repeats 1)
- SHTN1 (shootin 1)
- SLC51A (solute carrier family 51 member A)
- SLPI (secretory leukocyte peptidase inhibitor)
- SORCS1 (sortilin related VPS10 domain containing receptor 1)
- STAP2 (signal transducing adaptor family member 2)
- TBX18 (T-box transcription factor 18)
- TSPAN8 (tetraspanin 8)
- VNN1 (vanin 1)
- XDH (xanthine dehydrogenase)

Gene list: Top 50 Up-Regulated Genes In HD Rat Striatal Cells PMID28920088
Study: PMID:28920088
